# Mouse brown fat 5 months vs 24 months GSE25325 aging:285

Organism: Mus musculus
Source: Enrichr library Aging Perturbations from GEO
Set type: genes differentially expressed between older and younger samples
Resource: http://www.ncbi.nlm.nih.gov/geo/

Up-regulated or higher (347):
C3, Atp5f1b, Pnpla3, Rpl9, Thrsp, Coasy, Pgk1, Ppa1, Rpl38, Atp5mc3, Ppp1r3b, Inmt, Rnaset2b, Cyb5b, Sif1, Mrc1, Apoc1, H1f2, Sema4a, B2m, Gldn, Srr, F13a1, Ndufa8, Rps2,
Arl6ip1, Elovl5, Cfp, Ccl8, Acaa1a, LOC102639841, Ca3, Ube2ql1, Cidea, Nmt1, Prkacb, Cd274, Eif3d, Mrpl10, Mbnl2, Eno1, 2300009A05Rik, Lonp2, Ivns1abp, Cox17, Rasl12, Pnpla2, Ndufb8, Pfkl, Hspa9,
Serinc1, Cd59a, Csad, Uqcrc2, Laptm4a, Mfge8, Zwint, Capns1, Bckdha, Fcgrt, Igfbp5, Rragc, Apoe, Rnf44, Ces1d, Fth1, Slc27a2, Lyz1, Urod, Nfyc, Dtnbp1, Rsad2, Bri3, Cstb, Cd74,
Med10, Tmem109, Adissp, Gpx1, Prdx5, Mrpl34, Hbb-bt, Hsd17b4, Cox4i1, Rplp2, Hoxa5, Dazap2, Eci3, Acer2, Acsm3, Acss1, Atp5f1c, Coa5, Anxa2, Fh1, Rpl23, Mgst1, Comt, Ywhag, Hsd11b1,
Dnajc7, Ptp4a1, Atp6v1e1, Pttg1ip, Serping1, Acaa1b, H2-Eb1, Actr1a, Rpl3, Ly6a, Ubxn1, Coro1b, Lypla2, Ctsb, Gpi1, Gpd2, Cers2, Pla2g15, Adig, Zeb1os1, Herpud1, Cyp2b10, Dgat2, Mocs2, Mmp2,
Eeig1, Acsl5, Gm6548, Hint2, Ptgr3, Rps27l, Hsd3b7, Gde1, Bkgd, Tkt, Bhlhe40, Eef1a1, Dlst, Slc25a1, Trap1, Nadk, Etfa, Tmem242, Itpk1, S100a6, Fmo1, Cox6b1, Hmgn3, Rps4x, Blcap,
Lyz2, Cfd, Ppp1r3c, Mgp, Dgkq, BC002163, Iscu, Tmem200b, Fbxw5, Acot13, Sirt3, Cd164, Ndufa9, Ckb, Enpp5, Pigq, Pdha1, Sdhb, Gm10032, Cd1d1, Mrpl28, Edf1, Bnip3l, Ppif, Cyb5a,
Akr1a1, Cs, Tmem45b, Elovl6, Lgals1, Atad3a, Fntb, Gm14964, Laptm5, Gm12816, Pcyox1, Ephx2, Adipoq, Prkar2b, Agpat2, Cpt1b, Ginm1, Dnajc15, Ndufab1, Fabp3, Wbp2, Gatd3a, Miga2, Serp1, Prxl2a,
Cox5a, Chpt1, Dcn, Me1, Lpar6, Fahd1, Tmem14c, Ap1b1, Mmd, Cd81, Ahcyl1, Timp2, Alkbh3, Ech1, Txnip, Slc24a3, Scd1, H2-Ab1, Aldh1a7, Atp5mf, Psmd8, Tmem79, Scara3, Prr13, Anxa5,
Mgst2, Hoxc6, Tmem147, Plpp3, Rgcc, Neat1, Tspan12, Immp2l, Clstn3, Rpl41, Mcrip2, Hbb-bs, Emc10, Cpt2, Zfp36l1, Scp2, Zxda, Eif3l, Nxt2, Acadvl, Ifi27, Atf5, Igfbp4, Idh3g, Adh1,
Pank1, Cox7a2l, Etfrf1, Plin5, Pim3, Isca1, Ubb, F2r, Ftl1, Etfb, Gabarap, H2-D1, Apmap, Fcer1g, Aldh2, Gabarapl1, Pi4ka, Mrpl12, Nrg4, Psmd4, Aoc3, Clec2d, Romo1, Syap1, Srsf5,
Mt1, Atp6v0e, Plin2, Cish, Mrpl50, Letmd1, Hba-a1, Ghitm, Ndufb3, Slc25a20, Dnajb1, Rap1b, Tspo, Aldh6a1, Ctnna1, Sod2, Atp6v1d, Map3k1, Dbi, Hadhb, Acaa2, Prelp, Tax1bp1, C1qc, Hp,
C1qb, Eci1, Arln, Mfn2, Cdo1, Nupr1, Retsat, Hspd1, Kctd2, Maf1, Cib2, Btg1, Prelid3b, Gpx3, Gpt, Lpl, Tmem50a, Acads, Osbpl9, Pparg, Rps14, Gpat4, Acadm, Bckdhb, Grina,
Gpd1, Itm2b, Ak3, Lncbate10, Ndufs2, Pccb, Stxbp2, Cidec, Bscl2, Prdx3, Cyp2e1, Psap, mt-Nd1, Ccdc3, Trappc4, Atp6v1b2, Aifm2, Egr1, Ppm1m, Pygl, Gja1, Lgals3

Down-regulated or lower (253):
Rps8, Nnmt, mt-Nd4l, Orm1, Mybpc2, Itgb1bp2, Chchd1, Myh4, Pomp, Atp5po, Sar1b, Csrp3, Serpinh1, Bcl6, Coq7, H19, 4930453N24Rik, Hrc, Fxyd6, S100a11, mt-Cytb, Pabpc4, Eif4g1, Hspa8, Ddit4l,
Gapdh, Ramp1, Slc2a4, Col4a1, Lrrc14b, Atp5pf, Ffar3, Gm5069, Pygm, Ndufa2, Rpl18a, Hspg2, Ryr1, Ubb-ps, Tuba1a, Rplp1, Rn18s, Phkg1, Ankrd2, Cmya5, Mrps16, Cyc1, Lonp1, Ndufc1, Uqcrh,
Ipo13, Cox8b, Agl, Tcea3, Klhl41, Adss1, Vdac1, Ckm, Pvalb, Klhl21, Pgam2, Ndufa12, Selenow, Mrpl23, Uqcc2, Sparc, Tpra1, Snrpd2, Hspe1, Eif4ebp1, Clip4, Mien1, Eif1, Psmb7, Cav1,
Tmem38a, Ampd1, Lep, Pde4dip, Rras, Mgst3, Cox6a1, Tnnt1, H2ac13, Pkia, Myh1, Rps29, Tnnc2, Mdh2, Acat2, Fabp4, Actn3, H2ac10, Aqp1, Ss18l2, Myoz1, Trim72, Polr2f, Atp1a2, Atp5mg,
Myom2, Mylpf, Ckmt2, Fhl1, Myl2, Phpt1, Dbp, Abra, Myl1, Rpl12, Ankrd23, 2310033F14Rik, Eef1a2, Ldha, Tpm2, Hsph1, Eno3, Tomm7, Mrpl17, Polr2l, Ak1, Pdlim1, Cox6a2, Rnu6, Nedd8,
Neu2, Klf2, Rps5, Anapc5, C8b, Atp2a2, Gstk1, Cebpb, Rpl27, Tnnt3, G0s2, Rnpepl1, Sem1, Uba52, Rpl37, Aldoa, Ppp1r1a, Actb, Rpl3l, Ndufa10, Neurl1a, Coxfa4, Trp53inp2, Tuba1b, Npepl1,
Tpi1, Hint1, Atp5f1e, Alpk3, Cox7b, Cdv3, Uaca, Myoz2, Mrpl54, Acta1, Rpl32, Flnc, Myot, Nrep, Park7, Lrg1, Tnnc1, Mybpc1, Mrps24, Cenpb, Hspb6, Smtnl1, Mb, Taldo1, Tmod4,
Ndufa7, Des, 2310002L09Rik, Synm, Zcrb1, Hsp90ab1, Pdap1, Aip, Myl6, Gstz1, Tfrc, Mrpl30, Ndufa11, Nrap, Trim54, Myom1, H2ac19, Tnni2, Ndufs6, Eef1g, Rpl24, Sgk1, Ky, Ttn, Pdlim3,
mt-Nd4, Tmem223, Got2, Mylk2, Hspb1, Casq1, mt-Atp6, Bag1, Tcap, Chac1, Psmb4, Ubl5, Emp1, Ndufv2, Pfkm, Map2k3, Mcee, Scn4b, Igf2, Vdac3, Ndufa1, Atp2a1, Ndufs7, Thoc7, Mrpl42,
Actn2, H2ac18, Asb2, Uqcr10, Ppp1r27, Plin4, Ndufa13, Rtn2, Ppp3cb, Atp5mj, Fkbp4, Coq9, Anapc13, Rps19, Pik3r1, Aco2, Tpm3, Rpl35, Acly, Yipf7, Mlf1, Cryab, Cdkn1c, Myl3, Mrps28,
Vcp, Abcb4, Myadml2

Study: GSE25325
